Set: CPC005 A375 6H-sb 206553 hydrochloride-10.0
Species: Homo sapiens
Database: Enrichr library LINCS L1000 Chem Pert
Set type: genes differentially expressed after treatment with a drug or compound
Resource: https://clue.io/

Up-regulated or higher (80):
ABCA1, ACKR5, ACO2, ADAP1, ALDH1A3, ALMS1, APOL3, APOL5, AQP1, ASB4, ASPN, ATP2B2, ATP2C1, BCL2L11, BGN, BMP1, BZW1, C2, CALM1, CAPZA2, CD86, CDC40, CINP, CNPPD1, COPA,
CROCC, DNAJC6, DUOX2, EDA2R, ETF1, GPR85, HESX1, IL13RA1, INO80B, IRF1, ITCH, ITFG2, MBNL1, NPDC1, NPEPL1, NQO2, OSBPL7, PAPPA2, PLOD2, PLP1, PLS3, PLSCR2, PLXDC1, PLXNA1, PLXNB1,
PODXL, POP5, PRX, RFPL2, RFX1, RNASEH2A, RPA1, RPL18, RREB1, SERPINB13, SERPINB3, SIKE1, SLC22A1, SLC29A1, SLC30A10, SLC35E2A, SLC38A6, SLC38A7, SLC3A2, SOX11, SPINK2, SQLE, SRC, SRGN, SRPK3,
SSTR3, ST6GALNAC2, UTP25, ZWILCH, ZWINT

Down-regulated or lower (52):
- ASAP2 (ArfGAP with SH3 domain, ankyrin repeat and PH domain 2)
- ADK (adenosine kinase)
- CTTN (cortactin)
- AKR1A1 (aldo-keto reductase family 1 member A1)
- ATP6V1D (ATPase H+ transporting V1 subunit D)
- VGLL4 (vestigial like family member 4)
- IGFBP2 (insulin like growth factor binding protein 2)
- PDIA6 (protein disulfide isomerase family A member 6)
- DTNA (dystrobrevin alpha)
- CCL18 (C-C motif chemokine ligand 18)
- FASTKD5 (FASTK mitochondrial RNA regulator 5)
- APPBP2 (amyloid beta precursor protein binding protein 2)
- CPM (carboxypeptidase M)
- BBIP1 (BBSome interacting protein 1)
- GP9 (glycoprotein IX platelet)
- ATXN1 (ataxin 1)
- NABP2 (nucleic acid binding protein 2)
- AP3S2 (adaptor related protein complex 3 subunit sigma 2)
- ATP6V0E1 (ATPase H+ transporting V0 subunit e1)
- AKIRIN2-AS1
- ARHGAP11A (Rho GTPase activating protein 11A)
- GAR1 (GAR1 ribonucleoprotein)
- GTSE1 (G2 and S-phase expressed 1)
- FAM149B1 (family with sequence similarity 149 member B1)
- ACRV1 (acrosomal vesicle protein 1)
- ATP5PF (ATP synthase peripheral stalk subunit F6)
- APOE (apolipoprotein E)
- ADRB3 (adrenoceptor beta 3)
- DPT (dermatopontin)
- ALOX5 (arachidonate 5-lipoxygenase)
- KCNK10 (potassium two pore domain channel subfamily K member 10)
- ACOX1 (acyl-CoA oxidase 1)
- RELB (RELB proto-oncogene, NF-kB subunit)
- OGFRL1 (opioid growth factor receptor like 1)
- ATXN2L (ataxin 2 like)
- MVB12B (multivesicular body subunit 12B)
- PIGF (phosphatidylinositol glycan anchor biosynthesis class F)
- ACKR4 (atypical chemokine receptor 4)
- ATP2B1 (ATPase plasma membrane Ca2+ transporting 1)
- ILK (integrin linked kinase)
- AMDHD2 (amidohydrolase domain containing 2)
- LHFPL6 (LHFPL tetraspan subfamily member 6)
- HIC2 (HIC ZBTB transcriptional repressor 2)
- HAVCR1 (hepatitis A virus cellular receptor 1)
- GINS3 (GINS complex subunit 3)
- BEX4 (brain expressed X-linked 4)
- ITGA4 (integrin subunit alpha 4)
- BTD (biotinidase)
- GNA15 (G protein subunit alpha 15)
- CCR3 (C-C motif chemokine receptor 3)
- IGFBP1 (insulin like growth factor binding protein 1)
- PPAT (phosphoribosyl pyrophosphate amidotransferase)
